Organism: Homo sapiens
Source: CM4AI KOLF21J CRISPRi Gene Perturbation Atlas, Harmonizome

Up-regulated genes (263):
SPNS2, UBE4B, CIROZ, WDFY4, CSTA, PSMD3, CYP2E1, NOG, TTLL8, PLXNB1, ASB5, MMP21, FOXG1, PRRT1, SLC35G5, MCM10, TSPO2, SYCP1, IRAK2, AKR1D1, PDRG1, NUP54, F5, LGR6, IWS1,
CCDC170, AP5B1, TAGAP, POSTN, PADI4, PCDHGA3, MUCL3, DEFA6, LOXL4, DNAAF6, VN1R1, GH2, SYNDIG1, PEAR1, KCNN4, ZFP92, RPL35, DEFB134, HPN, TRIP4, NR2F2, TMOD1, FOXH1, CYP4A22, SAXO5,
MAP1LC3C, PDZRN4, GBP3, RAB24, TMIGD3, GRP, RGS8, GARIN1A, HPX, ZNRF3, CPHXL, FAM209B, HES7, GET4, MYT1L, TCN1, TKFC, ITGB2, MBLAC1, CER1, SAMD15, H3C7, GABRR1, LGSN, FGF9,
MINAR2, METTL6, HAS1, CDH22, DLK1, TNFSF9, LTB, INHBB, HCRTR2, NEURL1, ERVFRD-1, PON1, NBDY, SLFN11, CASQ1, GCNT3, CX3CL1, HOXD1, TRIM7, RELA, DUOXA1, CCDC154, SNAPC4, GSTT2, FIBIN,
ACTL8, FAM86B2, TBC1D28, APOBEC3A, ERICH3, GNRHR, CRB1, NPAS4, DMRT1, NKPD1, PLCH2, TMEM184A, ERCC4, ATOSB, BCO1, S1PR5, C1orf232, OR11G2, HBA2, ANGPTL3, SLC37A2, FAM124A, LOC124900192, APOBEC3H, HAL,
SP6, CEBPE, COL11A2, ZBTB44, HES2, RPL31, FMR1NB, TIMP4, UBXN8, EGR2, LRRIQ4, FRMD4B, NLRC5, ROBO4, C7orf57, SPMIP11, NKIRAS1, OR2B6, LPIN3, PRICKLE4, ITK, ABCB11, CEL, ANKUB1, TNMD,
DBX2, CCR9, CLDN2, PGM5, LDHAL6B, AQP11, LRRC55, BAAT, CLEC5A, BSDC1, CD8B, EZHIP, ZNF705A, CIMIP4, VSIR, CSAG3, PUSL1, SRA1, SFTPB, PBRM1, XBP1, ADAD2, ZFP1, VTCN1, PEAK3,
UBE2U, ISLR2, OR5B2, PDZD9, LRRC74B, DRICH1, OR2L2, ITGB7, CD300LF, LAT, RUFY4, KCTD5, ITPKB, ADAM29, NRROS, CX3CR1, GLRA2, OTP, TUBA3D, MEIS1, DMRT3, RASSF6, MYL3, HMGN2, BFSP2,
SAMD5, FGF16, HAO2, ULBP3, TOX, DEFA5, IFTAP, KCNJ8, DMP1, MORN2, CCDC13, PCDHB12, RXFP2, P2RX6, OLIG3, TMC2, PPP2CB, ARL13B, EFNA2, GATA6, WFDC13, ESYT3, SIPA1L2, PPEF1, RHBDF2,
HEPN1, MINDY4B, KRTAP5-9, ADGRG1, ANKRD39, SLITRK1, PNLIPRP3, AGBL4, SH2D4A, C11orf87, STPG2, TSEN2, SLC38A3, ITCH, SALL4, C6orf118, RD3, SERPINA10, IL6R, HHIPL2, CTXN2, LRRD1, FETUB, COL17A1, GYS2,
CXCR5, PDCD1LG2, NKX6-2, TBC1D10C, POP4, TERF1, ZDHHC9, CCN5, HCN3, NWD2, LRG1, GOLGA7B, PCDHB11

Silenced gene: MAGED4
